# CPHXL2

Organism: Homo sapiens
Source: CM4AI KOLF21J CRISPRi Gene Perturbation Atlas, Harmonizome

Up-regulated genes (223):
AAMDC, ABCA10, ACKR3, ADGRE3, AICDA, AIFM3, AKAIN1, ALG10B, APBB1IP, APOBEC3A, APOC2, ART1, ASCL5, ASPA, ATP6V1C2, AWAT2, BRINP3, BUB1B-PAK6, C10orf120, C11orf97, C6orf58, C8B, CABP4, CALML4, CAPNS1,
CARHSP1, CBLN3, CCDC92, CCR1, CCR6, CD22, CDH17, CDSN, CEACAM8, CELA3A, CFAP184, CFAP276, CFAP45, CH25H, CHRM4, CHRNA1, CITED1, CLDN22, CLEC11A, COX7B2, COX7C, CPNE4, CRYZ, CSF3R, CWH43,
CX3CL1, CXCL11, CYP2J2, CYP3A4, CYSLTR2, DAO, DCT, DDX41, DIPK1B, DNAJB8, DSG3, DUSP6, DYNAP, EDN2, EIF2S3B, ELOVL7, ENDOU, EXOC4, FABP1, FAM120C, FAM174B, FAM177B, FAM9B, FBXL5, FBXO40,
FGGY, FIBIN, FOSB, FZD1, GAGE10, GALNT16, GC, GNA15, GNLY, GOLGA8T, GPR25, GPR35, GPR37L1, GPR62, GPT, H2AC1, H3C2, HBA2, HES3, HS3ST6, HSFX3, HTR4, HYAL1, IDI2, IER2,
IL24, ISOC1, JPT1, KCND3, KCNJ9, KRT17, KRT40, KRTAP10-6, LCN10, LETM1, LHFPL6, LORICRIN, LRRC4C, LRRC72, MAB21L1, MACC1, MCTS2, MED19, MISP, MTHFR, MYBPC3, MYL2, NAPSA, NBEAL1, NEDD9,
NLRP14, NR1H4, NR5A1, NRSN1, NSUN5, NUTM2F, OLFM4, OOSP3, OR2A1, OR51B5, OR56A3, PBDC1, PCDHGA2, PCDHGB3, PCDHGB5, PDF, PDZD9, PGBDF, PHOSPHO2-KLHL23, PHOX2A, PITX2, PLAAT2, PLAAT4, PLCD1, PLEKHA6,
POTEF, PPP1R3G, PSD2, PSMD6, QARS1, R3HDML, RDH16, RHOXF2, RINL, RNF123, ROPN1, ROPN1B, RPS10, RRAD, RRM1, RSPH4A, RTTN, RUFY4, RXFP2, SACK1C, SAMD10, SCNN1B, SERPINB12, SERPINB8, SFTPB,
SGMS1, SIAH3, SLC13A2, SLC22A10, SLC22A16, SLC26A4, SLC2A5, SLC34A2, SLC39A11, SLC7A13, SMIM35, SMLR1, SOWAHA, SPACA3, SPINK9, SPRR2F, SRR, SSX3, ST3GAL6, ST6GALNAC5, SULT1C3, SYNE3, TAF7L, TAF9B, TAS1R2,
TDRD10, TET2, TGM4, TGM5, TLE6, TMEM183A, TMEM212, TMEM235, TNFSF13, TPM3, TRIP13, TSEN34, TSGA13, TUFT1, TXNDC5, UBE2F, USPL1, WFDC5, ZBTB16, ZFP28, ZNF250, ZNF593OS, ZPBP
